Cadmium Chloride-8 uM in DMSO-Rat-Primary rat hepatocytes-0.67d
Rattus norvegicus, Enrichr library DrugMatrix

Set type: genes differentially expressed in rat or human cells and tissues after a compound
Resource: https://ntp.niehs.nih.gov/drugmatrix/

Up-regulated or higher (306):
Abcb6, Abcc2, Abcf1, Abcf2, Acaa2, Acox1, Acsl4, Adm, Adsl, Afg3l2, Aig1, Akr1a1, Akr1b15, Akr7a3, Alb, Aldh3a2, Anp32a, Apoc1, Apoe, Araf, Arl5a, Asns, Tat, Atf3, Atosb,
Atp5f1d, Atp5mc2, Atp6ap2, Atp6v1a, Atp6v1c1, Avpr1a, Bag3, Bax, Bckdhb, Bzw1, C1h11orf98, Ca3, Cacybp, Canx, Ccn2, Ccng1, Cdc42, Cdh1, Cdkn1a, Cdr2, Ces1c, Chka, Chordc1, Chst10, Clta,
Cltc, Clu, Copa, Copb2, Copg1, Cox5a, Cryab, Csrp1, Ctsd, Cttn, Cxadr, Cyp2a2, Dazap1, Ddit4l, Ddx39a, Dennd5a, Dnaja2, Dnajb6, Dnajb9, Dnajc3, Dnajc8, Dnase2b, Dohh, Dot1l, Dpp4,
Dstn, Dus1l, Dusp5, Eef1e1, Egln1, Eif2s1, Eif2s2, Eif4a1, Eif4g2, Eif5, Epcam, Ephx1, Ergic1, Erp29, Etf1, Ethe1, Fabp1, Fabp7, Fads1, Fam111a, Fam32a, Fat1, Fcf1, Fermt2, Fetub,
Fhl2, Fkbp1a, Fmo5, Fosl1, Fth1, G3bp2, Gadd45a, Gbe1, Gc, Gclc, Gclm, Gdf15, Gdi2, Glyatl2, Gnai3, Gnpnat1, Gnptg, Gpnmb, Gpx2, Gpx3, Grn, Gsr, Gsta2, Gstm1, Gsta3, Gstp1,
Hadh, Hadhb, Hbs1l, Herpud1, Hmga2, Hmgcr, Hmgn3, Hmox1, Hnrnpa1, Hnrnpf, Hprt1, HSD3B, Hspa5, Hspa8, Hspb8, Hspe1, Ibsp, Ifrd1, Itgb1, Itgb1bp1, Jkamp, Kansl2, Kcna2, Kdelr1, Kti12,
Lamtor1, Larp7, Lars1, Ldha, Ldhal1, Litaf, LOC103690178, LOC120102456, LOC302085, Lyar, Lypla1, Mal2, Manbal, Manf, Map2k1, Map2k5, Mapk1, Mapk6, Me1, Mfge8, Mfn2, Mgst1, Morc3, Mrps5, Mrto4,
Msmo1, Mtm1, Mtor, Ndrg1, Nifk, Nob1, Nop53, Npm1, Nqo1, Nr0b2, Nsun2, Nup153, Oser1, Osgin1, Ostf1, P4hb, Pabir1, Pacsin2, Pdcd2, Pdia4, Pdlim5, Pef1, Pelo, Pgam1, Pgk1,
Pgrmc1, Pip4p2, Plekhb2, Plk2, Plrg1, Pmm2, Pole4, Polr1h, Ppa1, Ppm1a, Ppm1b, Ppp1ca, Ppp1r15a, Prdx1, Prdx2, Prps1, Psma1, Psmc5, Psmd2, Psmd4, Psmd5, Psme3, Ptgr1, Pts, Puf60,
Pum3, Pvr, Rab11b, Rab29, Rab5a, Rab5if, Rab6a, Rack1, Rbpms2, Reep6, Retsat, RGD1564906, RGD1565157, Rhoa, Rnh1, Rnps1, Rps5, Rps8, Rpsa, Rras2, Sars1, Sc5d, Sdcbp, Sec11c, Secisbp2l,
Selenow, Serp1, Serpina3m, Sf3b2, Sigmar1, Skap2, Slc25a3, Slc2a1, Slc38a2, Slc3a2, Slc48a1, Slc7a9, Snw1, Spcs3, Srsf5, Srxn1, Ssr2, Stbd1, Taldo1, Tardbp, Tbce, Tceal9, Tcp1, Tes, Tfrc,
Timm17a, Timm8a1, Tmbim6, Tmed10, Tmed2, Tmem222, Tmem39a, Tnfrsf12a, Trappc4, Trim27, Trir, Ttc13, Tuba1b, Tubb5, Txndc12, Txnrd1, Ube2b, Ube2g2, Ubqln1, Ugdh, Ugt2b15, Uso1, Vdac2, Xpo1, Yae1,
Ybx3, Ywhag, Zbtb7a, Zeb1, Zranb2

Down-regulated or lower (294):
Uqcrh, Mgat4b, F5, Cops4, Cd14, Furin, Pgap6, Stmn1, Psmc1, Rrp7a, Cops9, Tmem205, Slc4a4, Depp1, Rpl39, Dek, Mecp2, Tmem256, Mrps33, Pdcd6ip, Khk, Emc3, Rbp1, Fkbp11, Hsbp1,
Tsen34, Cmtr1, Itpa, Hmg20b, Tmem14c, Plin3, Ppif, Rras, Pigr, Rpl12, Lias, Asgr1, Pkp2, Cdc50a, Rps3a, Sqor, Yipf1, Ube2l6, Galnt5, Acaa1b, Sub1, Ythdf3, Serpina3n, Psmb9, Slc31a2,
Ndfip1, Tagln2, Il10rb, C13h1orf115, Ndufa5, Cyp26b1, Tgm2, Bsg, Rps19, LOC120101643, Rpl10a, Npc2, Zfc3h1, Cp, Nfe2l2, Trappc13, Arrdc1, Zfand6, Cox7b, Npepl1, Calm2, Selenbp1, Cxxc5, Dram2, Ppfibp1,
Ilk, Enc1, Wbp1l, Etfb, Slc39a4, Psma4, Cpb2, LOC100125365, Tln1, Cdv3l1, Pnp, Mrpl43, Acot13, Serping1, Rpl23, Nit1, Atp5mc1, Cd302, Cxcl16, Nrep, Rps10, Stat3, Sh3bgr, Erlin1, Esam,
Cavin3, Stt3b, Rarres2, Flna, Tnfaip1, Orm1, Atp5mc3, Acadvl, Tm4sf4, Psmb10, Wdr83os, Casp4, Tmem50a, Serpina10, LOC100910973, Ugp2, Cyp2c22, Use1, Armcx3, Stip1, Gstt3, Pttg1ip, Pcbp1, Tmem176a, Pold4,
Txn1, Nipsnap3a, H1f0, Psmb3, Eef1b2, Wdr1, Slc22a1, Clcc1, Mrpl30, Hmgn1, Rnaset2, Lamtor2, Mrpl28, Rps20, Agrn, Samm50, Dusp2, Nupr1, Sar1b, Ahcy, Popdc2, Psme1, Selenoh, Carhsp1, Anapc5,
Rnase4, Pbld1, Auh, Abcb11, Smox, Trap1, Dars1, Zwint, Ube2r2, Zfp36l1, Rbis, Sult1a1, LOC685548, Dsp, Mrpl45, Fam216a, Mrps23, B3galnt1, Ei24, Eif4e2, Ip6k1, Nlgn2, Pdlim1, Pah, Klf6,
Decr1, Sert1, Lage3, Lsm5, Cyp2c6, Cnp, Tprg1l, Cdh17, Acta1, Notch2, Mrps25, Arl2bp, Acadl, F10, Fem1b, Selenop, Pkdcc, Adtrp, Ammecr1l, Wfdc2, Ndufa3, Cd276, Ptpn11, Mxd4, Pnrc1,
Micos10, Cxcl11, Ebpl, Mrfap1, Gldc, Dio3, Ccdc28a, Mat2b, Cyp3a18, Rnls, Dync1i2, Calm3, Lcn2, Nme2, Sod2, Cbfb, Rps11, Bola1, Mtarc2, Selenof, Babam2, Bnip1, Apoa2, Immt, Rfc1,
A2m, Ccni, Cd63, Vmp1, Glod5, Pacc1, Stap2, Sptbn1, Unc50, Rhoc, Psme2, Slc6a18, Degs1, Prr13, Mif, Csde1, Cyp2e1, Pecr, Cidea, Psmg1, Ndufb8, Irak1, Alg5, Alkbh3, Cebpd,
Snrpel1, Anapc11, Serpina3c, Son, Tpt1, Skic8, Cxcl9, Manba, Rtl8a, Mgmt, Cisd1, Znrf1, Naxe, Ccl2, Rps17, Btg2, Hectd1, Armc10, Dclre1a, Tmed9, Fndc3b, Rps15, Sypl1, Pon2, Atp5pb,
G0s2, Nek7, Cxcl1, Dnajc15, Helz2, Churc1, Urah, Cnih4, Itm2c, Apoa1, Ufsp2, Vegfa, Pfdn5, RGD1561181, Mrps35, Rnf130, Psmb7, Fbxw5, Sft2d2
